Organism: Homo sapiens
Source: BioGRID ORCS
Library: Human CRISPR Library v.1.1 (CRISPRn, knockout, Cas9)
Format: Pool, negative selection
Genes scored: 17995
Analysis: BAGEL
Hit criterion: Score.1 (Bayes Factor) > 0.0
Study: Behan FM (2019), PMID 30971826

Hits (481):
WEE1, UBL5, SF3B3, RAN, PSMA3, PSMA2, SNRPF, SNRPE, RPL34, NSF, HMGCS1, SRP54, SAP30BP, SF3A3, CLP1, PHF5A, THOC2, RAD51, CDC27, MAD2L1, SF3B6, PRPF38A, NARS1, GTF2B, ISCU,
POLR2B, PSMB3, PSMA6, BUD31, H2BC7, POLR2A, RPL18A, VPS25, SMU1, SNRPD3, RRM1, PSMC6, TICRR, PLK1, CDK1, SNRPG, LSM5, RPL3, DHDDS, PFDN6, PUF60, SNU13, ABCE1, H2BC4, SF3B5,
RPS23, POLR2F, UBE2I, SNRPA1, LCE1A, USP39, RPL6, RPL11, FBXO5, BANF1, RPL10A, CDC42, PSMD12, RPS4X, NCBP2, H2BC3, AQR, CHMP2A, LSM2, CTDP1, SPC25, SNAP23, BCL2L2-PABPN1, ANAPC10, SRSF3,
WDR33, PSMC5, HSPA8, ZNG1C, NUTF2, RPL21, CRNKL1, RPS15, H2BC9, PSMD14, ORC6, FAM86B1, SCD, RRM2, RPL23, MTBP, RPA3, MED31, SF3A1, KNL1, KARS1, EIF4A3, PSMD6, LRRC37A3, DTL,
MAT2A, NUF2, CHEK1, RGPD6, TRAPPC3, PSMB1, VCP, RBM39, POLR2G, YJU2, RPL8, EIF2S1, CFAP298, HNRNPK, GYPE, RPS28, POLR2E, CKAP5, KRTAP5-10, RPAP1, DNAJA1, RPL15, BCL2L1, PHB2, EIF1AX,
RPA1, POLR2C, NAA38, VPS28, LSM7, SUPT16H, TRAPPC8, GINS1, STX18, PAFAH1B1, LCE2A, RPS11, RPS12, GSPT1, PSMD11, SDAD1, XAB2, AURKB, PSMA4, GPN1, RPS3, CCT8, SLU7, PSMA7, KIF11,
SEC61A1, IGBP1, POLR1F, 9142, CWC22, ERH, FKBP1A, HAUS3, COPA, CCT4, ACO2, ALYREF, CDC20, TXNL4A, POLD1, SBDS, RPL37A, ERVV-2, PSMA5, RRN3, SLC25A40, COX19, RPS27A, RPS19, POLR3F,
SPC24, NDUFC2-KCTD14, RPS20, MAP2K4, TIMM23, PHB1, MIX23, XRCC6, NUDT21, PSG2, SNX6, IFNA4, DUT, ARF4, COPZ1, CCT2, MPHOSPH10, EMC7, PSMD7, ICE2, KRTAP5-11, FARSB, PSMD3, NPIPA5, ACTR2,
MCPH1, ATP6V1B2, RBM17, PPP1R11, PCNA, PRPF4, YBX1, SENP6, MED11, PHGR1, FAM133B, COPB2, RPL13, CENPN, RPL32, SUPT6H, NDC80, EIF2B2, RGS13, RHEB, CCT3, DAD1, PKMYT1, UTP11, PPP3CB,
CCNB1, ARIH1, PSMB2, SPDL1, NUDT4, RPS25, SEC61G, RPL24, ARPC3, RPS5, ORC1, KRTAP5-7, RPL12, GPN3, POMP, YKT6, DARS1, MFAP1, PRIM1, LEKR1, CDC23, SNRPB, DBF4, RPL5, USP46,
POLR2L, CDT1, LSM4, PYROXD1, H2AC14, RAD21, PRELID3B, SBNO1, VCY, HINFP, IK, SACM1L, KRTAP9-4, PSMB4, LSM6, KAT8, CPSF3, RPS21, ATP5MJ, CSE1L, PRELID1, NUP98, PSMD1, EIF2S3, EIF3I,
CIMAP3, THAP5, SSX2, MED14, BRF2, SARS1, RPL7L1, PSG6, KIN, VPS50, TFIP11, DDX47, RPAP2, QARS1, ATP6V1E1, KRTAP5-8, SF3B4, MED4, TIPIN, CENPW, PSMC3, RPL36, CDC16, FAU, POLR2D,
EFTUD2, GMNN, RPS8, LIN52, CDC123, MED6, RPL14, LSM3, SLC9B1, POLE2, SELENOK, NEDD1, ARCN1, SCFD1, ANKLE2, RPS18, MED7, RARS1, NAPA, ALG11, SSU72, PSMC1, ZNF823, XPO1, ATP6V1D,
RPS7, CHMP6, POTEI, RPL27A, SGO1, RPS15A, DCTN6, HNRNPC, PRPF19, AARS1, TAS2R46, CDK11A, PLA2G10, ERGIC2, SRP19, SPDYE1, CIAO2A, PMF1, RANGAP1, TARDBP, RAD17, TRIM49D1, MAJIN, NUCB2, ATP2A2,
MIS12, SNRNP27, RPL17, DHX15, GALK2, GSK3B, PTPN11, BUD23, EIF2S2, ANKMY2, SNRPD2, TRAPPC11, GPN2, BORA, INTS11, USPL1, RBMX2, DONSON, EIF2B4, POLR3B, CLTC, VIRMA, RPA2, CDC5L, CRIPT,
ZNG1A, DEFB129, UCHL5, TANGO6, USP17L5, STX5, POLR2H, RPS6, CDC6, PIGW, TARS1, GFPT1, SDE2, SYCP1, SLC46A3, DPM1, NUCKS1, VDAC1, RPL19, LONP1, ECD, COIL, SSB, SEH1L, GGPS1,
SRSF7, MGAT4A, EIF3A, GTPBP4, SART3, SETDB2, NXF1, PPP1R7, MED17, ZNF705A, UGT1A8, TMEM42, DAP, TTK, PRPF8, RPL31, UPF2, MTNAP1, IQCB1, TUT1, TIMELESS, ZNF90, WDR12, ZNF484, PRC1,
EIF3G, RBM7, SKP1, PSMC4, EIF2B1, ERLN, CINP, MZT1, MAK16, MED21, SCAP, KRTAP5-6, VPS4B, CPSF2, FBXW11, RPLP0, RRP15, NUP160, ANKRA2, UBE2V1, SRP9, GNL3, NFYC, CEP126, CIAPIN1,
BUB3, MAP2K5, IER3IP1, DCPH1, EXOSC9, NUP93, MCM7, HEMGN, RPL27, POLR2K, IARS1, RPL4, CIAO3, RAD9B, MRPS5, S100G, PSMB7, ARPC4, RNPS1, EIF3B, SDHD, DEFB4A, DNM2, CDC45, WASF2,
LLPH, U2AF1, CRIP3, FERRY3, DYNC1I2, SYT4

Screen: Cell-essential genes in LS123
Genes with a Scaled Bayesian Factor (BF) greater than 0 were identified as fitness genes (hits) for this cell line in this CRISPR screen. The modified BAGEL analysis computed gene-level BFs by the sgRNAs by averaging them instead of summing them. A 5% FDR threshold was used.
Cells: LS123 (Colonic Adenocarcinoma Cell Line)
Setup: Timecourse, 14 Days
Phenotype: cell proliferation
